Organism: Homo sapiens
Source: DSigDB
Evidence: expression signature from Connectivity Map microarrays

Down in HL60 cells (781):
AARS1, ABHD10, ABHD17A, ABITRAM, ABL1, ACADVL, ACTR10, ACTR1A, ADA, ADD3, ADGRE5, ADK, ADM, ADNP, ADNP2, ADRM1, ADSL, AFG2B, AGFG1, AHCYL1, AIF1, AKAP17A, AKIP1, AKR7A2, ALDOA,
ALG3, ALOX5, ANAPC5, ANKHD1, ANKHD1-EIF4EBP3, ANKMY2, ANKRD49, AP5Z1, APEH, API5, APLP2, APRT, AQR, ARAF, ARF1, ARFGAP2, ARPC4, ASL, ATG101, ATG5, ATP5F1D, ATP6V1A, ATRAID, AURKAIP1, AZU1,
BAG1, BAG2, BAG5, BARD1, BASP1, BBLN, BBX, BCL10, BCLAF1, BET1, BID, BIRC5, BLM, BLMH, BLVRA, BNIP3, BNIP3L, BOP1, BPTF, BRD4, BSG, BST2, BTF3, BUD31, C11orf24,
C1orf50, C2orf42, C8orf33, CA2, CACTIN, CAD, CALM1, CALM2, CALM3, CAMK1, CAMK2G, CAPN2, CAPZB, CBFB, CCDC47, CCDC51, CCNB1, CCNB1IP1, CD14, CD300A, CD33, CD46, CDCA8, CDK19, CDK5RAP1,
CDYL, CEBPB, CEBPG, CELF1, CENPN, CENPS, CENPS-CORT, CEP192, CEP57, CEP63, CERK, CFAP20, CFAP298, CHD8, CHEK1, CHFR, CHPF2, CHPT1, CIAPIN1, CISD1, CITED2, CKLF, CLEC11A, CLEC7A, CLPP,
CLTCL1, CNOT2, CNOT4, COA3, COCH, COG5, COMMD4, COMT, COQ2, CORO1A, COX17, COX7C, CPD, CPSF6, CPT2, CREB3L2, CRLF3, CSE1L, CSK, CSNK1D, CTBP2, CTDP1, CUEDC2, CUL4A, CUTA,
CXXC1, CYB5A, CYC1, CYP1B1, DAD1, DAG1, DALRD3, DCP1A, DCTD, DDX17, DDX19A, DDX19B, DDX41, DDX56, DERA, DESI2, DEXI, DGCR8, DGUOK, DHCR7, DHRS7, DHX16, DHX30, DIAPH1, DNAJA3,
DNAJC16, DNAJC7, DNAJC8, DNPEP, DNPH1, DPF2, DPM3, DPP8, DR1, DUSP6, DUSP7, DYNLT3, EBP, ECI1, EDF1, EFCAB14, EFHD2, EHMT2, EIF1AX, EIF2D, EIF2S1, EIF3B, EIF3G, EIF3H, EIF4E2,
EIF4G3, EIF5A, ELAVL1, ELOB, EMC1, EMC3, EMC6, EMC8, ENTPD4, ERCC1, ESPL1, ESYT1, EXOSC4, EXT2, EZR, FAF1, FAH, FAM216A, FANCA, FAR2, FASN, FASTKD1, FBXO9, FBXW2, FEN1,
FES, FGR, FIBP, FIS1, FKBP11, FLNA, FN1, FNBP4, FNDC3B, FOXO3, FRYL, FTH1, FYN, GABARAP, GADD45B, GAL, GALNT1, GARS1, GART, GATAD1, GATD3, GCA, GCAT, GCHFR, GCN1,
GDE1, GEMIN6, GGT1, GGT2P, GGTLC2, GIT2, GJA9, GJA9-MYCBP, GLUL, GMFB, GNAI3, GNAS, GNB5, GNL3L, GORASP2, GPN1, GRPEL1, GRSF1, GSAP, GSTP1, GTF2B, GTF3A, GTF3C2, GTF3C3, GTPBP2,
H1-10, H2AZ2, HARS2, HBP1, HELZ, HERC1, HGF, HHEX, HINT1, HLX, HMG20B, HMGCR, HNRNPD, HSD17B10, ICE1, IDH3B, IER3IP1, IFT20, IGBP1, ILF3, IMP4, IMPA2, ING3, INSIG1, INTS12,
INTS9, IPO7, IQGAP1, ITGB3BP, JAK1, JARID2, JMJD6, JPT1, JPT2, KANK2, KAT5, KATNB1, KCTD5, KDM3A, KDM4B, KDM5A, KDM5B, KIAA0930, KIF11, KIF15, KIF2C, KIF4A, KLF13, KLHDC2, KLHL20,
KPNA3, LARP4B, LARS2, LEPROTL1, LGALS8, LIG3, LIMS1, LITAF, LMBRD1, LMNB2, LOC100129518, LOC101060373, LOC101060521, LOC440434, LONP1, LPIN1, LRPAP1, LRRC47, LSM2, LTA4H, LYN, LYRM1, LYRM2, LYRM4, MACROH2A1,
MAFF, MAGED1, MALT1, MAP3K4, MAP4K4, MAPK1, MAPKAPK5, MAPRE1, MARK3, MAT2B, MAU2, MBP, MBTPS1, MCAT, MCFD2, MCL1, MCM5, MCUR1, MDN1, MED28, MEF2A, MEIS2, METTL18, METTL3, MFAP1,
MFNG, MGAT2, MGRN1, MIEF1, MIR1236, MIR1292, MIR1306, MIR3620, MIR4691, MIR4745, MMP24OS, MMUT, MON2, MPST, MRPL16, MRPL23, MRPL34, MRPL35, MRPL40, MRPS12, MRPS17, MRPS2, MRPS28, MRPS30, MRPS31,
MRPS33, MRPS35, MSH6, MTF2, MTMR9, MTO1, MTX2, MYCBP, MYCBP2, MYH9, MYO9A, MYOF, NAA35, NAA60, NARF, NAT10, NBAS, NBPF10, NBPF11, NBPF12, NBPF15, NBPF7P, NBPF8, NBPF9, NCF4,
NDUFA10, NDUFA13, NDUFA8, NDUFB2, NDUFS1, NDUFS4, NDUFS7, NDUFS8, NDUFV1, NELFE, NFE2L1, NFKBIA, NFU1, NFYB, NGDN, NIPA2, NME4, NOLC1, NOMO1, NOMO2, NOMO3, NOP56, NPC2, NPEPPS, NPM3,
NPRL2, NPTN, NQO2, NREP, NSDHL, NT5DC2, NUDT1, NUDT21, NUDT4, NUDT4B, NUP210, NUP50, NUP62, NUP85, NUP88, NUP98, NUTF2, NVL, NXF3, ODC1, ODR4, OGFR, OR7E37P, ORC5, ORM1,
ORMDL2, OTUB1, OXSM, P2RX5-TAX1BP3, P4HTM, PAAF1, PAIP1, PAK2, PAOX, PAPSS1, PARL, PARN, PARP6, PCBP1, PCK2, PDAP1, PDHA1, PDXK, PEA15, PEBP1, PEDS1, PEDS1-UBE2V1, PELO, PEX11B, PEX3,
PFKL, PFKP, PGLS, PGRMC1, PHGDH, PHKG2, PI4KA, PIAS3, PIP4K2A, PLAUR, PLOD3, PLXNB2, PMS1, PMS2P5, PNO1, POLR2E, POLR2H, POLR2J, POLR3E, POP7, PPIH, PPP1R14B, PPP1R7, PPP2R5E, PPP3CA,
PQBP1, PRDX6, PRKCD, PRPF31, PRPF8, PRPS1, PRTN3, PSAP, PSMA7, PSMB10, PSMB8, PSMB9, PSMD1, PSMD11, PSMD12, PSMD14, PSMD3, PSMD9, PSME3, PTBP1, PUDP, PURA, PWP2, PYCARD, QARS,
RAB21, RAB2A, RAB31, RAB4A, RAB5B, RAB5C, RABAC1, RABEP2, RAC2, RAE1, RALBP1, RALGDS, RANBP2, RBM10, RBM14, RBM15, RBM42, RCC1L, RCOR1, RECQL4, RER1, RFC1, RFC5, RFXANK, RING1,
RIOK3, RIT1, RNASE6, RNASEH1, RNASEH2A, RNF111, RNF24, RNF34, RPL26L1, RPN2, RRAGD, RRP7A, RSRC2, RTCA, RTCB, RUSC1, RUVBL2, RXRA, RYBP, S100A6, S100PBP, SAE1, SAMM50, SARS1, SART3,
SCAND1, SCAP, SCD, SCO2, SCRIB, SDF4, SDHC, SEC63, SECISBP2L, SEPHS1, SEPTIN2, SEPTIN6, SERTAD2, SF3B1, SH3BGRL3, SH3GLB1, SHC1, SHLD2, SINHCAF, SLC16A3, SLC1A4, SLC25A10, SLC25A6, SLC38A1, SLC75A1,
SLC9A6, SLF2, SLIRP, SLX1A-SULT1A3, SLX1B-SULT1A4, SMAD7, SMARCA4, SMG7, SMG8, SMYD3, SNAPC5, SNHG32, SNORD110, SNORD57, SNORD86, SNRNP25, SNRNP70, SOBP, SOD2, SOX4, SPHAR, SPTAN1, SQOR, SRM, SRP54,
SRP72, SRPK2, SRPRA, SRRM2, SRSF7, SSR2, SSRP1, ST7, ST7-OT3, STK38L, STOML2, STX10, STX12, SULT1A3, SULT1A4, SYK, TAF5, TAF9, TALDO1, TAPBP, TARP, TAX1BP3, TBC1D3, TBCB, TBPL1,
TBXT, TCF4, TCIRG1, TECR, TFB2M, TFDP1, TGFB1, TGOLN2, THEMIS2, TIMP1, TIPIN, TKT, TLCD3A, TM9SF1, TMEM126B, TMEM242, TMEM248, TMEM41B, TMEM50B, TMEM80, TMEM97, TMX2, TNFRSF10B, TNPO1, TNS3,
TOB2, TOR1A, TOR3A, TPGS2, TPP1, TPST2, TRAF3IP3, TRAPPC12, TRAPPC4, TRGC2, TRIM14, TRIM27, TRIM28, TRIM44, TRMT1, TRRAP, TSG101, TSPYL1, TST, TTC19, TTC27, TTC3, TTC3P1, TUBB4B, TUBG1,
TWNK, UBAP2, UBAP2L, UBE2H, UBE2I, UBE2M, UBE2Q1, UBE2S, UBE2V1, UBE4A, UBR4, UBR5, UBR7, UCKL1, UQCRC1, UQCRQ, UROD, USO1, USP10, USP16, USP4, USP9X, UTP11, UTP18, UTP25,
UXT, VAMP3, VDAC2, VPS13B, VPS28, VPS41, VPS51, VRK2, WAC, WAPL, WARS1, WDR46, WDR74, WIPF2, WIPI2, XPNPEP1, XRCC5, YIF1A, YIPF3, YIPF5, YTHDF1, ZBTB7A, ZC3H4, ZDHHC4, ZFC3H1,
ZMYM2, ZNF148, ZNF22, ZNF395, ZNHIT3, ZWILCH

Up in HL60 cells (380):
HSPA1B, ZFPL1, POU4F3, IQSEC1, COX6B1P3, ADGRF1, ACTL7B, ZNF205, SH2D4A, HAB1, RAB11FIP3, ARTN, KIR2DL1, RGS14, NTM, ABCA4, ZFHX2, MYL1, DSPP, SSX3, LOC254896, SLC13A3, GTPBP1, SERINC2, CALD1,
COL18A1, PSEN2, OAS1, CORT, IDS, TTC38, GPC1, PART1, TPM2, MAF, KMT2B, NUPR1, LILRP2, EFR3B, SLC2A6, WFDC8, CD7, KCNQ3, NPAP1, DEFA4, H2AC15, NEUROG3, CCR8, RAB3IL1, RPS4XP3,
DES, SPAG8, KANK2, PCDHB12, HTR7, SLC26A1, SCT, VGF, CDK18, THRA, SPATA2L, KCNF1, ZDHHC11B, AEBP1, RAB2A, LILRB3, MAP1A, CD79B, TRPV4, MAG, LTBP4, H2AC10P, TFF2, PRH2, TMEM151B,
HOXB6, NPAS1, RARA, NPY2R, PTGER3, IBSP, PKD2L1, TSR3, HAMP, TSPY1, HDLBP, ATP8B2, CCDC177, MYH14, FGFR2, CACNA1A, SCNN1A, EFNB1, CROCCP3, PPP1R26, PRH1, SNCA, GOLIM4, PDLIM4, TUT1,
PDE6G, FADS3, KRT3, DDC, LILRA6, CGB8, ZNF155, PPP1R1A, EDA2R, ASB4, CA12, IDUA, SS18, GIT1, IGLV3-19, GBX2, DLX6, CREBZF, ITGB4, PYY2, TK2, TMEM259, PHF7, NGB, DXO,
KIAA0485, RREB1, CCL27, H3C7, IL36RN, DRD2, FGF17, DLGAP4, PDGFRA, MEP1B, GNAS, CDHR5, HRH3, RAD52, DUX3, FMO4, CXCR6, DNAH9, H2AC11, H2AC14, KIF22, PSG7, ADORA1, PDE4DIP, RHO,
CEMP1, TNFRSF10C, EPHA1, KYNU, MFGE8, LLGL1, PGGHG, INO80B, SELENBP1, CGB3, CGB7, ZNF688, APLP1, CYSLTR2, ABO, KIR3DL3, SEPTIN5, POU3F4, PLCB1, KIF25-AS1, CLC, HNRNPA1P31, FGFR1, ACSF2, WIZ,
H2AC13, SLC12A4, SSX2, FAAH, PSMD4, PPP2R1B, TRIM2, NHERF2, PMS2P6, AAK1, AMDHD2, HSPA1A, COL6A1, PMS2P1, SLC6A11, RPLP2P1, ITGA2B, GOLGA8A, ESR1, NKX2-1, FGFR3, PRH1-PRR4, XRCC3, SLC22A6, PDE10A,
BIRC7, PEX10, P2RX3, ENTPD4, NR2E3, DRD1, KIR2DL5A, GP1BB, CD6, BAHD1, ZNF385D, DUX1, CRYGEP, CRH, CBARP, LILRA4, SNCG, CC2D1A, BARX2, CD209, H2AC12, IGSF9B, APCS, ALPG, DUX5,
KIR2DL4, PDLIM7, LILRA3, IBA57, UBE2V2P3, CHD5, KCNQ1DN, RPL23AP32, ANKRD53, SOCS3, SLC22A2, ABCB6, ANK1, IGF2-AS, CYP2D6, EPB41L1, MICAL2, MED27, SNAPC5, CD300A, ZC3H7B, AKR1B10, PCGF3, GLP1R, APOBEC3F,
PCDHB6, MORN1, DBP, INTS3, GNAO1, PAMR1, LOC79999, KCNK10, CPM, CTAG2, GNL1, PLK3, SFTPC, RALB, ICA1, PTGDR2, RRAD, HOXA10, PDX1, B4GALT4, ALPP, CCKBR, ESPN, TNXB, KRT15,
RAMP1, GAS2L1, DOK4, KIR2DL2, POLR3G, IGH, H2AC17, PLEK2, SPTB, MYBPC3, MTARC2, SAMD14, CACNG3, RARB, NSG1, SEPT5-GP1BB, UBE2V1P9, VAV2, H2AC16, PRB1, NF2, PI3, PARVB, HIC2, TRIM31,
RET, TRO, WIPI1, PTCRA, GABBR2, INTS1, KDM4B, SBNO2, ZNF350, INSR, PELP1, EEF1DP5, EBI3, AGER, BCAS1, RANBP1, FLT3LG, SOX15, ABR, CXADR, BTF3P11, LCN1, DTX2, CHPF, ABCA2,
LOC100507630, PMS2P5, PCP4, ZDHHC11, TNNC1, ATP6V0E1, LDLRAD4, SSX2B, COL16A1, MVB12B, LMCD1, LRRC61, MEG3, ERG28, GRIK1, MRTFA, KIR3DS1, ADAMTS13, KIR2DL3, PIP4K2C, MIIP, ZNF185, ERAP1, HMGCS2, GAMT,
BICD1, PEAK1, TTLL5, KIR2DL5B, RAB40B, VPS9D1, CACNB1, ILRUN, TBXA2R, MYRF, AVPR2, NRG1, STX2, IGHD, PRB3, LOC441259, ZNF444, ZP2, CGB5, LAMA4, TEAD4, DNAJC4, EPN2, KIF1C, NCAM1,
APBB2, LARGE1, RUNX1T1, MAPK8IP3, EPN2-IT1

Down in PC3 cells (2):
EIF5A, LINC00273

Compound: ampyrone
